Gene list: BRD-K30382953
Species: Homo sapiens
Database: Harmonizome dataset LINCS L1000 CMAP Chemical Perturbation Consensus Signatures
Set type: small molecule perturbation
Association: gene-small molecule associations by differential expression of gene following small molecule perturbation
Measurement: gene expression by L1000 assay

Increased expression (251):
BCLAF1, RANBP2, FAT1, SON, RBM26, NINL, DDX21, ENAH, IGFBP5, PSME4, USP34, LRRFIP1, DDX5, RTN4, CABIN1, ATP1B3, NONO, KPNA6, USP16, SF3B1, ARHGAP32, TPR, RPGR, PHKA1, NBPF10,
GSPT1, FNDC3B, ITPR1, ZNF654, GGA2, HNRNPU, EP400, PIEZO1, FGD6, TOP2B, CES3, DRC4, HNRNPH1, RO60, EGLN3, ZNF281, BZW1, KTN1, ADNP2, FLNB, SEC14L1P1, ATRX, PHLPP2, GJA1, FAM184A,
MID2, DDX3X, TASOR2, RBM25, LRRC8B, PKD1P1, BAZ1A, CSGALNACT1, GTF2H2B, BRWD1, TRIP12, CALCOCO2, ARNT2, EIF6, USP9X, CD5, CA5B, CREB3L2, PGAP1, TCF7L1, TAOK3, AHNAK, ASPH, CS, PNN,
LOC155060, TJP1, ZNF107, SNRNP200, OGA, NPIPA1, COL1A2, SLC16A4, BCO1, GAL3ST1, MCM3AP, CTNNB1, PTGES3, SRSF6, SEC63, DNMT1, RBM4, GIT2, CFAP44, TNR, JAK1, HNRNPDL, DIP2C, TIMP4, PACRG,
SPAG9, RAB3GAP2, CNTNAP1, SLC5A7, PTPRK, FNBP1L, AKAP13, FGF2, PTPRF, NBEA, WASF2, ZNF507, TAX1BP1, EZR, PLCH1, ITGA5, U2SURP, KATNIP, SETX, AFF1, ZNF23, UGGT1, ROCK1, MYH9, RGCC,
NUCLEOLIN, NCOR1, ENTREP1, EML4, GOLGA4, DGKD, EIF5B, IKZF2, AFF4, HUWE1, HSP90AA1, MICAL3, PDE8A, BRD4, CANX, PRRC2C, UBE2O, POM121L9P, VSTM4, MAGI2, PANK3, STX4, ZNF235, PCMTD2, DMWD,
SMOX, ZC3HAV1, CBL, HSP90B1, ST3GAL1, CCL14, DHX40, IGF2R, PEX11A, MANBA, RHPN1-AS1, ANGPT2, THSD7A, SORCS3, TRIM2, SCUBE3, GPD2, NPTX2, RBMS2, HIP1R, DDX18, CIRBP, YWHAZ, UBXN4, ZNF195,
TACC1, EDN3, TTC21B, DCT, MFSD6, MATR3, PCNT, ZSWIM8, SEC24B, EEF1AKMT3, MREG, VPS13D, RAPGEF2, DZIP1, BCR, TTC3, LRBA, EIF4G1, BAZ1B, SMARCA5, TMBIM6, DLG5, HSPA9, HAUS5, EEF1A1,
AKAP9, CCT8, NRXN3, SNX13, ALDH9A1, KDM5B, HNRNPR, CLSTN1, MAPK1, ANGPTL4, MAFG, SEC23IP, MAPRE2, MYO1B, SCD, MCOLN3, TYK2, CD9, EPS8, RNF24, ARL4C, BAIAP3, INSR, QSOX1, PPP6R3,
CD44, ST13, MMP11, ATP6V0A4, ABCC1, AHCYL1, SYNE2, IKBKB, GSE1, EIF4H, SERP1, THOC2, ANKRD17, EGF, JOSD1, LUZP4, SIDT1, SUN1, AEBP1, CEMIP2, RARS1, CAPRIN1, TOX3, TMEM248, MBD4,
HCN4

Decreased expression (246):
DLGAP5, SIRT5, BST2, GAMT, GJB1, PSMB10, PSME2, SLC25A11, FARS2, TNNT3, UROS, TBCC, MIIP, APOO, SSNA1, NDUFA3, AURKAIP1, LAGE3, HAUS7, NDUFB7, AOAH, GET3, HSPA1A, CUEDC2, RABEPK,
ALKBH4, NAA10, ATP5MC1, OXT, ETV7, MSRB2, TUSC2, CINP, BABAM1, AIF1, PQBP1, ENDOG, PRDX2, PSMB9, FAM174C, NDUFS7, PNPO, FLRT2, MYO19, SERPINA1, LSM4, DTYMK, TMEM11, MRM3, MEA1,
CLEC4A, THYN1, ECSIT, TMEM187, ATP7B, CCDC51, SLC10A3, LSM7, TASL, MRPL24, APOA1, RNASEH2A, ZPR1, RPP30, MRPL2, URM1, ANGEL2, MED27, OTULINL, CCDC28B, SAC3D1, NDUFAF1, ACOT8, CSF3, ICAM3,
NDUFA8, ANK1, NUDCD3, AURKA, STYXL1, LSM2, FIS1, HUS1, PSME1, C1orf174, DRAP1, GSDMD, PPA2, TMEM160, MAG, LST1, R3HCC1, TLL2, CSTF3, THAP3, ELOB, GCDH, PDLIM1, NCKIPSD, TBCCD1,
RFXANK, HAAO, HPN, KDM8, TFEC, TRMT61A, OPA3, EMC6, MYL6B, SAA3P, OTOR, ATP5IF1, ZNF576, GTF3A, SLC2A8, GADD45GIP1, FAM3A, CXCR2, TOP3A, PKD1L1-AS1, SORD, CASP4, FRS3, UBL4A, UQCRQ,
NDUFS6, NHP2, KLF5, CLDN16, IFIT3, ELP5, FKBPL, ST7L, TMEM186, NABP2, TNNI2, NUDT1, GLRX2, AKAP4, MEOX1, CAMKK2, MCTS1, BCAT2, CST3, PPID, S100A13, PLEKHF1, FNDC8, GNA15, KLHDC3,
PIN1, CCDC69, KCNJ12, LYPD1, COMMD9, EFCAB11, TMBIM4, RNF5, IL1B, RPH3A, PUDP, C1orf50, ANKRD2, ESRRA, ATPAF2, TRIAP1, OR2H1, FIBP, MAP2K5, RBM48, GCNT4, CYC1, CPTP, F7, TFPT,
TAX1BP3, PAX2, CRP, KLF1, GFER, PSRC1, CREB3L1, HPD, TMEM176B, TMEM176A, EMD, GPR45, RDH14, OIP5, HGFAC, SLC12A8, MGMT, NDUFA1, NSL1, EXTL3, PSTPIP2, CHCHD3, SLC37A4, ATOX1, IL37,
CLU, ACTL7B, TIMM17B, FPR1, RYR1, NTHL1, MRPL28, DUSP22, GPR32, SLC19A4P, GMDS, SLAMF7, APOA4, UQCRC1, TARS2, TRIM32, DYNC1LI1, TUBD1, FANCA, NDUFS3, TRAPPC4, NAT1, NPRL2, HSD17B8, GCHFR,
PTGDS, WDR70, C12orf43, CASP1, COPS6, KPLCE, SOD3, TNFRSF14, CCN6, EPHA4, CFB, ISOC2, TMSB4Y, CDH8, DHPS, RAB32, JTB, HUNK, NME8, SNCA, MRPS27
